Organism: Mus musculus
Source: Enrichr library RNAseq Automatic GEO Signatures Mouse
Set type: genes differentially expressed between conditions of a GEO RNA-seq study

Up-regulated or higher (250):
2210418O10Rik, A830018L16Rik, Abcg2, AC132444.6, Acta2, Adap2, Adipor2, Adrb1, Adtrp, Akirin2, Aldoart1, Ankrd11, Anp32a, Anxa3, Arrdc4, Asb7, Atp5me, AW146154, Banp, Basp1, Bbof1, Bcar1, Bhlhe22, Btg1, Cables1,
Calm2, Camk2n1, Card6, Casp8ap2, Ccdc107, Ccdc25, Ccdc6, Ccdc9, Cd3d, Cd4, Cd52, Cdyl, Cebpa, Cep95, Cetn3, Clec2d, Cox14, Cytip, Dbn1, Dnajb4, Elavl3, Enah, Eno1b, Fam171a2, Fgf23,
Fkbp5, Foxc1, Frg1, Gal3st2b, Galnt7, Gapdhrt, Gfra2, Gm10052, Gm10073, Gm10076, Gm10136, Gm10443, Gm10705, Gm10780, Gm11223, Gm12174, Gm12338, Gm12693, Gm12751, Gm13340, Gm13414, Gm13456, Gm13577, Gm13736, Gm13988,
Gm14281, Gm14403, Gm14411, Gm14429, Gm14536, Gm14584, Gm14633, Gm14667, Gm15011, Gm15027, Gm15459, Gm15464, Gm17383, GM17615, Gm20445, Gm21092, GM21897, Gm2541, Gm2830, Gm3298, Gm4204, Gm42791, Gm43517, Gm43555, Gm44922,
Gm4617, Gm4852, Gm4956, Gm4986, Gm5511, Gm5776, Gm5898, Gm5931, Gm6170, Gm7308, Gm7332, Gm7899, Gm8116, Gm8209, Gm8242, Gm8325, Gm8797, Gm9234, Gm9493, Gm9531, Gm9742, Gm9797, Gm9830, Grn, Gxylt2,
H2-T23, H2ax, H2bc27, H4c16, Herc6, Hes1, Hes5, Hmgb1-ps2, Hmgb1-ps3, Irf2bp2, Irf2bpl, Irs2, Kdm7a, Klf13, Kmt5a, Lactb, Llph-ps2, Lmbrd2, Lnx2, Lrrc17, Lrrc8c, Mafk, Map7d1, Megf8, Mertk,
Mmp19, Mrpl18, Mrpl52, mt-Nd6, Musk, Nap1l1, Ncam2, Ndufaf2, Nedd8, Nkapl, Nop56, Nostrin, Npm1, Npm3, Nr2f1, Nr2f2, Nsrp1, Pakap, Paqr5, Parp10, Pasd1, Pdcd5-ps, Pdzd2, Per2, Plin4,
Ppfibp1, Ppil4, Ppp1r13b, Prdm2, Prkag3, Prrt1, Ptms, R3hdm2, Rab5c, Ralbp1, Rbm41, Rbpj-ps3, Rcor1, Rin2, Rock1, RP23-114A6.7, RP23-457I3.2, Rpl14-ps1, Rpl32, Rpl35rt, Rpl37rt, Rpl5-ps2, Rps14, Rps24, Rpsa-ps9,
Rsbn1l, Sdc4, Selenos, Serpinb6b, Sfpq, Sgms1, Sh3rf3, Slc2a1, Slc9b2, Slfn5, Slmap, Smim11, Sntn, Sobp, Xdh, Sowaha, Srrm3, Srsf11, Sult1a1, Supt7l, Sycp1, Tbca, Tceal6, Tceal9, Tes3-ps,
Tgm2, Tigit, Tlr7, Tomm7, Top1, Tor1aip1, Tpm2, Tra2a, Tsc22d3, Uqcr10, Uqcrb, Uqcrh, Vmn2r55, Vwf, Wasf3, Zbtb44, Zc3h18, Zdhhc18, Zfa-ps, Zfp1002, Zfp1010, Zfp329, Zfp970, Zfp987, Zmat2

Down-regulated or lower (250):
Alg1, 2410002F23Rik, Nup50l, Cnp, Snx18, Tom1, Mrpl23-ps1, Zc3hc1, Atg13, Tomm34, Slc6a11, Acsbg1, Cmtm5, Umodl1, Gm14276, Tnni1, Atp6v1b2, Mgst3, Gm3252, Fads2, Nell1, Mvd, Gm11198, Gm5447, Npas4,
Uox, Cilk1, Gm16223, Ubc, Mcam, Rpl9-ps7, Hsd11b1, Dusp1, Adra2c, Gclc, Foxr2, Abhd12, Atp6v0c, GM21860, Gm7993, Wdr83os, Irak2, Gm10308, Slc37a1, Gm18791, Pigq, Gm15399, Rps27a-ps2, Vmn1r-ps151, Rgs19,
Efcc1, Nxph1, Fig4, GM17420, Rnf122, Tspan17, Map6d1, Cpne1, Cd209c, Csf1r, Polr2l, Igsf1, Atp6v0d1, Glb1, Ercc3, Mx1, Cpsf4, Smyd5, Gm17815, Cntnap4, Abca3, Gm3257, Ogdhl, Ttll11, Tmem141,
Cldnd1, Angptl6, 4933406P04Rik, Tmem150b, Mog, Gm2974, Atp6ap1, Litaf, Zfp346, Slc25a5, Gpr137b, Pipox, Gm13677, Idh3b, Kdm8, Gm28929, Gm6611, Alkbh3, H2-M10.2, Opalin, Sorcs3, Mccc2, Fem1a, 5031410I06Rik, Slc25a18,
Elmod3, Bdh2, Duox1, Gm20482, Gpam, Ddt, Rap1gap, Ache, Htr1d, Lgi3, Pld3, Got2, Gm10053, G6pdx, Kcnh8, Gpr19, Qdpr, Aco2, Snapin, Hapln4, Sap18b, Ndufs8, Mbp, Kctd16, Timm8a1,
Rpl10-ps3, Gm16580, Mylip, Csrnp1, Cd81, Tcta, Fos, Gaa, B9d1, Morn4, Tmem254, Hsd17b7, Plk3, Zfp286, Zfp647, Vipas39, Gm21778, Mag, Th, mt-Co1, Neu1, Ap1b1, Mid1, Bltp2, Map1lc3b,
Gm14392, Adck1, Il4, Kctd15, Omg, Antkmt, Pex5l, Pde2a, Prpf8, Gm14018, Pcdhac2, Cdh10, Susd4, Syt11, Ppp1r3d, Gm21748, Mif, Desi1, Usp39, Ipo13, Slc35a4, Slc35b2, Gm12941, E2f7, Flywch2,
Natd1, Rftn2, Esyt3, Rnf212, Aqp3, Hipk4, Dnpep, Pgp, Tnfaip2, Rag2, Def8, Spmip10, Hgsnat, Rpl10a, Maged1, Cdhr2, Mast2, Ppp1cc, Erdr1x, Ampd2, Ndufa8, 2810459M11Rik, Pycr3, Hmgcr, Gm21972,
Tm7sf2, Sh3tc2, Eif4a3, Ppdpf, Ntsr2, Cox6a1, Txnrd2, Pcbd1, Heatr5b, Btg2, Dnajc12, Tenm3, Get3, Tmem88, Arhgap1, Pnkd, Praf2, Ovca2, Cdca4, Gm10097, Psmb2, Hvcn1, Cdh11, Gm15425, Lap3,
Eef2, Nr4a1, Gm19031, Impdh2, Tmtc2, Yipf3, Or13a20, Btn2a2, Bcl2l15, Rbm42, Llgl1, Gm12805, Pnpo, BC029214, Lynx1, Mrps2, Snx17, Cox8a, Aplp1, Slc37a4, Fam135b, Vps35l, Srrd, Gm18988, Gemin4

Set: Identify Common Targets Gsk3 GSE84302 3
Study: GSE84302
